Influence Of Spt4 Deletion On Expression In Yeasts (Biological Repeat 2) GSE33497
Homo sapiens, Enrichr library HDSigDB Human 2021

Study: GSE33497
Set type: gene signatures collected for Huntington's disease research
Resource: https://www.hdinhd.org/

Genes (420):
HORMAD1, MAT1A, BLM, KDSR, EMC1, TCP11, ORC2, LSS, GOT1L1, TUFM, H2BC11, NUDT5, DMAP1, MRS2, MYH10, CHAC1, H2BC1, NMT2, UBE2D1, HSPE1, RAD23A, ATG9B, HACL1, AQP3, TMED10,
SLC25A37, ATP6V0C, PEX5, GCK, IDO1, ATIC, SLC3A1, RPLP2, HMGCS1, SLC25A16, EXOC3L4, ATG3, ACBD7, BCAT2, METAP2, BCAT1, RAD51, GNA15, AP2S1, DLD, PATL1, ENO2, MYO1E, PLS1, SLC25A28,
HAGH, PTRH1, MYH8, THUMPD1, LCP1, GNA11, NDC80, ABHD5, MYH3, TMA7B, STX18, TTC39C, H2BW1, CHMP1B, ARCN1, BTF3L4, PISD, HSPA2, DNAJA3, RPL3, RPS26P11, SIL1, SDHAF2, TRAPPC10, STXBP3,
HAGHL, NPC1L1, TCP11L1, ABCC12, CNOT6, AMMECR1L, SLC2A13, TMED7, GSK3B, ZMPSTE24, COPB2, SLC16A2, CRAT, NAE1, ZFAND1, MYH2, EDF1, ABHD4, VAMP7, RPL19, ERMP1, HSP90AA4P, CSNK2A3, DRAP1, CPSF3,
H2BC13, ATP6V1D, SLC16A5, HAAO, SEC24D, HSPA1L, SLC16A3, YIPF6, YTHDF2, ATG9A, PSMB4, DBI, SDSL, SLC36A1, USP12, CORO2A, PFKFB4, BCKDK, NFYA, SEC24C, ING5, VPS13A, PUDP, SLC26A11, UQCRFS1,
SGK2, PIGC, SGPP2, EFTUD2, HSP90AB1, HECTD2, PRKAR2A, VDAC2, MYH15, PGLS, SLC16A6, MPC1, MYH9, SARS1, EEF1A2, GPT, TOMM40L, QPRT, SLC2A3, STK38L, PTPA, USP14, FBP2, HEATR5B, PPID,
STK38, ELOVL3, MINPP1, OTUD6B, SEC61G, ABHD3, PPME1, RPS28, ASNS, SLC43A3, SAMM50, RAD54L, PSMD9, HSPA9, LCMT1, TNPO1, PGK2, PRELID3B, LUC7L, SLC5A5, ING3, NUS1, DDX3Y, HSP90AB3P, LIAS,
PRKAR1B, PPIB, MRPS9, GTF2F2, HORMAD2, PIP5K1A, PKM, RBX1, ADSS2, HSPA8, COX6A1, STXBP2, COQ4, VBP1, CNBP, WDR45B, TNPO2, G6PD, ATP2C2, SQLE, PKLR, PDPK1, IDH3A, MAEA, CILK1,
SDHA, HK1, MSH6, ZCCHC13, CORO6, MYH4, ATG2B, PFKFB3, RDH12, PFKFB1, GYS1, ALAD, ACOT8, CRLS1, SORD, RPS26, MYH13, ENO1, CTDNEP1, SRXN1, LUC7L2, PEMT, ZNF267, PPIC, GSK3A,
PRELID3A, GDPD3, POR, GRHPR, COX19, PEX5L, MYH7, ATP2C1, STX7, TOMM70, PFKFB2, UQCR10, SLC16A11, MYH1, TANGO2, DDI2, SLC16A7, PCSK9, LEO1, SLC16A10, USP46, TCEA2, TAMM41, H2BC5, SMARCA5,
SLC35G1, RPL4, GPT2, GAPDH, CDC25A, MYO1F, SLC43A1, AKR1A1, ZNF836, SEC23B, GNA14, MAT2A, TPT1, NMT1, SRR, TMF1, PRC1, SLC16A13, XRN1, STX12, STXBP1, NPC1, CTH, UBE2I, PEX2,
NXF3, TMED5, DCPH1, SNW1, YME1L1, MYH11, COPB1, GALT, ALG3, PHGDH, LCLAT1, GNA12, SMC2, CNOT6L, SLC47A1, POLD1, DDX46, ABCB10, CHAC2, DERL1, CSNK2A2, PGK1, COX15, GNAI2, HSPA1B,
CORO1C, TOMM40, RRM1, GOT2, GNAO1, HSPA1A, ELOVL6, SMARCA1, IDO2, SEC23A, EXOC3L1, SLC16A12, GORASP2, PGM3, HSP90AA1, FAF2, UBA2, SDHAF3, SPTLC1, LPIN3, COX6A2, FAF1, HMCES, MYH6, PRKAR2B,
CRY2, DDX3X, SDS, DDOST, PDPK2P, TCP11X2, MOB1A, AMMECR1, EIF4A1, FECH, GNA13, XRN2, TAF12, SDHC, TMED7-TICAM2, TCEA1, SRP72, ABHD1, SF1, FBP1, AGPAT3, SCFD1, NUP155, ADCK2, EXOC3,
PPP6R3, TCP11L2, GAPDHS, VPS45, COQ9, VPS13C, ARFGEF2, RPL3L, GYS2, TTC39A, METTL3, GNAL, CPT2, ING4, NXF1, SLC47A2, TPT1P8, EPRS1, VDAC1, MYH7B, SRP68, ARFGEF1, HMGCS2, ESD, MAN2C1,
UQCRFS1P1, PEX3, GNAQ, CORO1A, UNG, CLPX, GDPD1, GPATCH11, TMED1, ABCC5, WIPI1, GOT1, MYH14, SLC66A1, TCEA3, PLS3, DHRSX, PM20D1, ACTR8, OTUD6A, MSH2, VDAC3, SGPP1, ADSS1, SLC2A14,
ACOD1, UQCRB, TMA7, MOB1B, STRN4, DDI1, PATL2, RFC3, FDFT1, CSNK2A1, TRAPPC4, GALE, PIP4K2C, TRIP13, RAD23B, LPGAT1, SF3B4, ZNF841, CHAT, MED31
